CPC012 HT29 6H-BRD-K61776140-10.0
Homo sapiens, Enrichr library LINCS L1000 Chem Pert

Set type: genes differentially expressed after treatment with a drug or compound
Resource: https://clue.io/

Up-regulated or higher (58):
- ADH5 (alcohol dehydrogenase 5 (class III), chi polypeptide)
- AKAP13 (A-kinase anchoring protein 13)
- AKR1C2 (aldo-keto reductase family 1 member C2)
- ALOX5AP (arachidonate 5-lipoxygenase activating protein)
- ARHGAP28 (Rho GTPase activating protein 28)
- ASRGL1 (asparaginase and isoaspartyl peptidase 1)
- BTBD2 (BTB domain containing 2)
- C2CD5 (C2 calcium dependent domain containing 5)
- C5 (complement C5)
- CACNG4 (calcium voltage-gated channel auxiliary subunit gamma 4)
- CBFA2T2 (CBFA2/RUNX1 partner transcriptional co-repressor 2)
- CBLL1 (Cbl proto-oncogene like 1)
- CCDC144A (coiled-coil domain containing 144A)
- CDH3 (cadherin 3)
- CNTN1 (contactin 1)
- CRTAP (cartilage associated protein)
- CYP2W1 (cytochrome P450 family 2 subfamily W member 1)
- DCAF10 (DDB1 and CUL4 associated factor 10)
- DLGAP4 (DLG associated protein 4)
- DNMT3L (DNA methyltransferase 3 like)
- DRD2 (dopamine receptor D2)
- EDA (ectodysplasin A)
- EPN2 (epsin 2)
- EPOR (erythropoietin receptor)
- ERLIN1 (ER lipid raft associated 1)
- FAM149B1 (family with sequence similarity 149 member B1)
- FBXL6 (F-box and leucine rich repeat protein 6)
- FOXF1 (forkhead box F1)
- FRS3 (fibroblast growth factor receptor substrate 3)
- FSCN1 (fascin actin-bundling protein 1)
- GDI2 (GDP dissociation inhibitor 2)
- GOLGA2 (golgin A2)
- GRID2 (glutamate ionotropic receptor delta type subunit 2)
- GRIK1 (glutamate ionotropic receptor kainate type subunit 1)
- HCRTR2 (hypocretin receptor 2)
- HDAC1 (histone deacetylase 1)
- HDGFL3 (HDGF like 3)
- IL22RA1 (interleukin 22 receptor subunit alpha 1)
- JUN (Jun proto-oncogene, AP-1 transcription factor subunit)
- MAIP1 (matrix AAA peptidase interacting protein 1)
- MNAT1 (MNAT1 component of CDK activating kinase)
- NFIB (nuclear factor I B)
- NOTCH1 (notch receptor 1)
- OR2B2 (olfactory receptor family 2 subfamily B member 2)
- OXA1L (OXA1L mitochondrial inner membrane insertase)
- P2RY2 (purinergic receptor P2Y2)
- PLS1 (plastin 1)
- POLE2 (DNA polymerase epsilon 2, accessory subunit)
- RADX (RPA1 related single stranded DNA binding protein, X-linked)
- RASA1 (RAS p21 protein activator 1)
- RBM15B (RNA binding motif protein 15B)
- SLC27A3 (solute carrier family 27 member 3)
- SMC1A (structural maintenance of chromosomes 1A)
- SNCA (synuclein alpha)
- STX1A (syntaxin 1A)
- TAF6 (TATA-box binding protein associated factor 6)
- TRIM13 (tripartite motif containing 13)
- VWA7 (von Willebrand factor A domain containing 7)

Down-regulated or lower (4):
- CREB3L1 (cAMP responsive element binding protein 3 like 1)
- LPGAT1 (lysophosphatidylglycerol acyltransferase 1)
- CALU (calumenin)
- APOA1 (apolipoprotein A1)
